Signature: SELUMETINIB
Species: Homo sapiens
Database: PTMsigDB
Category: sites that change under a drug in P100 assays

Proteins with sites that go up (85):
- ABI2 (abl interactor 2): S242 up
- ACIN1 (apoptotic chromatin condensation inducer 1): S825 up
- AFAP1L1 (actin filament associated protein 1 like 1): S745 up
- AKIRIN2 (akirin 2): S21 up
- ANXA2 (annexin A2): S127 up
- ARHGAP35 (Rho GTPase activating protein 35): S1179 up
- BAD (BCL2 associated agonist of cell death): S134 up
- BAG3 (BAG cochaperone 3): S173 up
- C9orf78 (chromosome 9 open reading frame 78): T253 up
- CAP1 (cyclase associated actin cytoskeleton regulatory protein 1): S308 up
- CCS (copper chaperone for superoxide dismutase): S267 up
- CDK1 (cyclin dependent kinase 1): Y15 up
- CDK17 (cyclin dependent kinase 17): S180 up
- CDK2 (cyclin dependent kinase 2): Y15 up
- CDK3 (cyclin dependent kinase 3): Y15 up
- CEP131 (centrosomal protein 131): S78 up
- CNP (2',3'-cyclic nucleotide 3' phosphodiesterase): S170 up
- CTNNB1 (catenin beta 1): S552 up
- CTNND1 (catenin delta 1): S864 up
- DDX46 (DEAD-box helicase 46): S804 up
- DENND1A (DENN domain containing 1A): S523 up
- DEPTOR (DEP domain containing MTOR interacting protein): S244 up
- DFFA (DNA fragmentation factor subunit alpha): S28 up
- DOCK7 (dedicator of cytokinesis 7): S1421 up
- DST (dystonin): S1382 up
- EIF4ENIF1 (eukaryotic translation initiation factor 4E nuclear import factor 1): S587 up
- EPS15 (epidermal growth factor receptor pathway substrate 15): T777 up
- GAS2L1 (growth arrest specific 2 like 1): S316 up
- H1-10 (H1.10 linker histone): S31 up
- HSF1 (heat shock transcription factor 1): S363 up
- INF2 (inverted formin 2): S359 up
- KHDRBS1 (KH RNA binding domain containing, signal transduction associated 1): S20 up
- KIAA1217 (KIAA1217): S357 up
- KIF5B (kinesin family member 5B): S933 up
- KLC4 (kinesin light chain 4): S554 up
- KSR1 (kinase suppressor of ras 1): S331 up
- LARP1 (La ribonucleoprotein 1, translational regulator): S554 up; S1040 up
- LATS1 (large tumor suppressor kinase 1): S613 up
- LBR (lamin B receptor): S99 up
- LIN54 (lin-54 DREAM MuvB core complex component): S310 up
- LMNA (lamin A/C): S22 up; S277 up; S392 up
- MAP1B (microtubule associated protein 1B): T2034 up
- MISP (mitotic spindle positioning): S394 up; S543 up
- MSL2 (MSL complex subunit 2): S447 up
- MTFR1 (mitochondrial fission regulator 1): S119 up
- NCBP1 (nuclear cap binding protein subunit 1): S22 up
- PATL1 (PAT1 homolog 1, processing body mRNA decay factor): S179 up
- PDLIM7 (PDZ and LIM domain 7): T251 up
- PIGK (phosphatidylinositol glycan anchor biosynthesis class K): S142 up
- PLEC (plectin): S4382 up; T3785 up
- PLEKHO2 (pleckstrin homology domain containing O2): S390 up
- PPFIBP1 (PPFIB scaffold protein 1): S37 up
- PRKAB1 (protein kinase AMP-activated non-catalytic subunit beta 1): S108 up
- PRKCA (protein kinase C alpha): S226 up
- PSMC1 (proteasome 26S subunit, ATPase 1): T53 up
- RAB11FIP5 (RAB11 family interacting protein 5): S296 up
- RBM10 (RNA binding motif protein 10): S89 up
- RIPK2 (receptor interacting serine/threonine kinase 2): S531 up
- RPLP1 (ribosomal protein lateral stalk subunit P1): S101 up
- RPLP2 (ribosomal protein lateral stalk subunit P2): S102 up
- RPS3 (ribosomal protein S3): T220 up
- RSL1D1 (ribosomal L1 domain containing 1): S427 up; S361 up
- SDE2 (spliceosome associated SDE2): S278 up
- SEC61B (SEC61 translocon subunit beta): S17 up
- SLTM (SAFB like transcription modulator): S1002 up
- SMARCA5 (SNF2 related chromatin remodeling ATPase 5): S116 up
- SRGAP2 (SLIT-ROBO Rho GTPase activating protein 2): S916 up
- SRRM2 (serine/arginine repetitive matrix 2): S1857 up
- SUGP1 (SURP and G-patch domain containing 1): S485 up
- TAGLN2 (transgelin 2): S163 up
- TBC1D22A (TBC1 domain family member 22A): T51 up
- TBC1D5 (TBC1 domain family member 5): S522 up
- THRAP3 (thyroid hormone receptor associated protein 3): S248 up
- TK1 (thymidine kinase 1): S13 up
- TNIP1 (TNFAIP3 interacting protein 1): S266 up
- TNS1 (tensin 1): S1297 up
- TP53BP1 (tumor protein p53 binding protein 1): S500 up; S525 up
- TRIO (trio Rho guanine nucleotide exchange factor): S2631 up
- TSC22D4 (TSC22 domain family member 4): S165 up
- YTHDC2 (YTH N6-methyladenosine RNA binding protein C2): S1221 up
- ZC3H18 (zinc finger CCCH-type containing 18): S868 up
- ZFC3H1 (zinc finger C3H1-type containing): S949 up
- ZNF638 (zinc finger protein 638): T1851 up
- ZSCAN29 (zinc finger and SCAN domain containing 29): S153 up
- ZYX (zyxin): S15 up

Proteins with sites that go down (86):
- SUPT5H (SPT5 homolog, DSIF elongation factor subunit): S666 down
- TNFAIP3 (TNF alpha induced protein 3): S645 down
- SRRM1 (serine and arginine repetitive matrix 1): S626 down
- GAPVD1 (GTPase activating protein and VPS9 domains 1): S902 down
- MDC1 (mediator of DNA damage checkpoint 1): S168 down
- GMIP (GEM interacting protein): S243 down
- UHRF2 (ubiquitin like with PHD and ring finger domains 2): S667 down
- GTPBP4 (GTP binding protein 4): S558 down
- EHBP1 (EH domain binding protein 1): S408 down
- LEO1 (LEO1 component of Paf1/RNA polymerase II complex): S630 down
- LAD1 (ladinin 1): S301 down
- HSPB1 (heat shock protein family B (small) member 1): S15 down
- ASPM (assembly factor for spindle microtubules): S446 down
- DDX21 (DExD-box helicase 21): S71 down
- SVIL (supervillin): S707 down
- TPX2 (TPX2 microtubule nucleation factor): T369 down
- MKI67 (marker of proliferation Ki-67): S357 down; T1503 down
- MICAL3 (microtubule associated monooxygenase, calponin and LIM domain containing 3): S1649 down
- NUP160 (nucleoporin 160): S1157 down
- MAPK1IP1L (mitogen-activated protein kinase 1 interacting protein 1 like): S15 down
- TPM3 (tropomyosin 3): S284 down
- DDX3X (DEAD-box helicase 3 X-linked): S594 down
- MYO6 (myosin VI): S1155 down
- DSTN (destrin, actin depolymerizing factor): S3 down
- CFL1 (cofilin 1): S3 down
- OBI1 (ORC ubiquitin ligase 1): S719 down
- CFL2 (cofilin 2): S3 down
- PA2G4 (proliferation-associated 2G4): S2 down
- MCM2 (minichromosome maintenance complex component 2): S13 down
- TPM2 (tropomyosin 2): S283 down
- CDK12 (cyclin dependent kinase 12): S685 down
- KMT2D (lysine methyltransferase 2D): S4822 down
- TRAFD1 (TRAF-type zinc finger domain containing 1): S415 down
- TJP2 (tight junction protein 2): T1027 down
- EVL (Enah/Vasp-like): S354 down
- NUCLEOLIN (nucleolin multifunctional protein): T121 down; T76 down
- STIM1 (stromal interaction molecule 1): S575 down
- TCOF1 (treacle ribosome biogenesis factor 1): T249 down
- AFF4 (ALF transcription elongation factor 4): S814 down
- ABL1 (ABL proto-oncogene 1, non-receptor tyrosine kinase): S718 down
- MECP2 (methyl-CpG binding protein 2): S216 down
- NELFB (negative elongation factor complex member B): S557 down
- FRMD4A (FERM domain containing 4A): S604 down
- HNRNPM (heterogeneous nuclear ribonucleoprotein M): S575 down
- CTR9 (CTR9 component of Paf1/RNA polymerase II complex): S970 down
- DPYSL2 (dihydropyrimidinase like 2): S542 down
- REXO4 (RNA exonuclease 4): S15 down
- TBKBP1 (TBK1 binding protein 1): S335 down
- PHLDB1 (pleckstrin homology like domain family B member 1): S419 down
- MACC1 (MET transcriptional regulator MACC1): S74 down; S515 down
- AKAP12 (A-kinase anchoring protein 12): S1331 down
- PRICKLE2 (prickle planar cell polarity protein 2): S695 down
- NDUFV3 (NADH:ubiquinone oxidoreductase subunit V3): S105 down
- TERF2 (telomeric repeat binding factor 2): S365 down
- AKT2 (AKT serine/threonine kinase 2): T451 down
- MAP2K2 (mitogen-activated protein kinase kinase 2): T394 down
- FAM171A1 (family with sequence similarity 171 member A1): S849 down
- CBX5 (chromobox 5): S92 down
- LMNB1 (lamin B1): S393 down; S23 down
- C8orf33 (chromosome 8 open reading frame 33): T19 down
- MTCL1 (microtubule crosslinking factor 1): S263 down
- SRSF11 (serine and arginine rich splicing factor 11): S449 down
- SH3GL1 (SH3 domain containing GRB2 like 1, endophilin A2): S288 down
- EPB41L2 (erythrocyte membrane protein band 4.1 like 2): S598 down
- MTA2 (metastasis associated 1 family member 2): T534 down
- TRIM56 (tripartite motif containing 56): T442 down
- PCIF1 (phosphorylated CTD interacting factor 1): S116 down
- TTYH3 (tweety family member 3): S496 down
- NPM1 (nucleophosmin 1): S254 down; T199 down
- PRRC2A (proline rich coiled-coil 2A): S1147 down
- CCDC88A (coiled-coil and HOOK domain protein 88A): S1702 down
- PRRC2C (proline rich coiled-coil 2C): T2673 down
- GPS1 (G protein pathway suppressor 1): S474 down
- RRBP1 (ribosome binding protein 1): S615 down
- H1-3 (H1.3 linker histone, cluster member): T18 down
- LASP1 (LIM and SH3 protein 1): T104 down
- ARFGEF1 (ARF guanine nucleotide exchange factor 1): T48 down
- CARHSP1 (calcium regulated heat stable protein 1): S30 down
- H1-4 (H1.4 linker histone, cluster member): T18 down
- MAP1S (microtubule associated protein 1S): T638 down
- HDGFL2 (HDGF like 2): S652 down
- MACF1 (microtubule actin crosslinking factor 1): S1367 down
- NCAM1 (neural cell adhesion molecule 1): S784 down
- RNF113A (ring finger protein 113A): S6 down
- MTA1 (metastasis associated 1): S576 down
- KCNQ5 (potassium voltage-gated channel subfamily Q member 5): S457 down

Proteins with sites that go both ways (6):
- AHNAK (AHNAK nucleoprotein): S570 up; S135 down; S2580 up; S5763 down
- DCAF1 (DDB1 and CUL4 associated factor 1): S1000 down; S255 up
- DSN1 (DSN1 component of MIS12 kinetochore complex): S81 up; S58 down
- EMD (emerin): S8 down; S171 up
- NUMA1 (nuclear mitotic apparatus protein 1): S2047 up; S1862 down
- TOP2B (DNA topoisomerase II beta): S1550 down; S1581 up
